# CPC014 A375 6H-hy-10159-10.0

Organism: Homo sapiens
Source: Enrichr library LINCS L1000 Chem Pert
Set type: genes differentially expressed after treatment with a drug or compound
Resource: https://clue.io/

Up-regulated or higher (72):
- ABCA6 (ATP binding cassette subfamily A member 6)
- ABI2 (abl interactor 2)
- ACKR4 (atypical chemokine receptor 4)
- AGO2 (argonaute RISC catalytic component 2)
- AKR1B1 (aldo-keto reductase family 1 member B)
- ALDH18A1 (aldehyde dehydrogenase 18 family member A1)
- ANXA11 (annexin A11)
- AOX1 (aldehyde oxidase 1)
- AQP1 (aquaporin 1 (Colton blood group))
- ARHGEF6 (Rac/Cdc42 guanine nucleotide exchange factor 6)
- ARID5B (AT-rich interaction domain 5B)
- ATAD2 (ATPase family AAA domain containing 2)
- ATF1 (activating transcription factor 1)
- ATP5PF (ATP synthase peripheral stalk subunit F6)
- ATXN10 (ataxin 10)
- B4GALT4 (beta-1,4-galactosyltransferase 4)
- BCKDK (branched chain keto acid dehydrogenase kinase)
- BCL10 (BCL10 immune signaling adaptor)
- BEX4 (brain expressed X-linked 4)
- BORA (BORA aurora kinase A activator)
- CCDC59 (coiled-coil domain containing 59)
- CCNH (cyclin H)
- CD244 (CD244 molecule)
- CD80 (CD80 molecule)
- CDC20 (cell division cycle 20)
- CEP76 (centrosomal protein 76)
- CERS4 (ceramide synthase 4)
- CLCNKB (chloride voltage-gated channel Kb)
- CLDN7 (claudin 7)
- CRB1 (crumbs cell polarity complex component 1)
- CYTH1 (cytohesin 1)
- DHRS7 (dehydrogenase/reductase 7)
- DOCK9 (dedicator of cytokinesis 9)
- DPM2 (dolichyl-phosphate mannosyltransferase subunit 2, regulatory)
- DPT (dermatopontin)
- DSC3 (desmocollin 3)
- EIF4E (eukaryotic translation initiation factor 4E)
- EMC7 (ER membrane protein complex subunit 7)
- EZH2 (enhancer of zeste 2 polycomb repressive complex 2 subunit)
- FZD3 (frizzled class receptor 3)
- GABRB3 (gamma-aminobutyric acid type A receptor subunit beta3)
- GNB1L (G protein subunit beta 1 like)
- GTF2H2B (general transcription factor IIH subunit 2B (pseudogene))
- HNRNPH3 (heterogeneous nuclear ribonucleoprotein H3)
- HOMER2 (homer scaffold protein 2)
- IL16 (interleukin 16)
- ITGA2 (integrin subunit alpha 2)
- ITM2B (integral membrane protein 2B)
- JUN (Jun proto-oncogene, AP-1 transcription factor subunit)
- KAT8 (lysine acetyltransferase 8)
- KRT5 (keratin 5)
- LHCGR (luteinizing hormone/choriogonadotropin receptor)
- LOXL3 (lysyl oxidase like 3)
- MAP1LC3B (microtubule associated protein 1 light chain 3 beta)
- MELK (maternal embryonic leucine zipper kinase)
- METTL16 (methyltransferase 16, RNA N6-adenosine)
- MLN (motilin)
- MNAT1 (MNAT1 component of CDK activating kinase)
- MOG (myelin oligodendrocyte glycoprotein)
- OGFRL1 (opioid growth factor receptor like 1)
- P2RY13 (purinergic receptor P2Y13)
- PHKB (phosphorylase kinase regulatory subunit beta)
- RAP1GAP (RAP1 GTPase activating protein)
- REEP5 (receptor accessory protein 5)
- RNGTT (RNA guanylyltransferase and 5'-phosphatase)
- SGF29 (SAGA complex associated factor 29)
- SYK (spleen associated tyrosine kinase)
- SYTL2 (synaptotagmin like 2)
- TCF12 (transcription factor 12)
- TLL2 (tolloid like 2)
- XBP1 (X-box binding protein 1)
- YRDC (yrdC N6-threonylcarbamoyltransferase domain containing)

Down-regulated or lower (33):
- MYRF (myelin regulatory factor)
- ACSBG1 (acyl-CoA synthetase bubblegum family member 1)
- CNOT7 (CCR4-NOT transcription complex subunit 7)
- ERN1 (endoplasmic reticulum to nucleus signaling 1)
- EBP (EBP cholestenol delta-isomerase)
- CSNK2A1 (casein kinase 2 alpha 1)
- NR2E3 (nuclear receptor subfamily 2 group E member 3)
- CSPG4 (chondroitin sulfate proteoglycan 4)
- FAM50A (family with sequence similarity 50 member A)
- MTNAP1 (mitochondrial nucleoid associated protein 1)
- ANK2 (ankyrin 2)
- CAPZB (capping actin protein of muscle Z-line subunit beta)
- ASAP3 (ArfGAP with SH3 domain, ankyrin repeat and PH domain 3)
- SUGCT (succinyl-CoA:glutarate-CoA transferase)
- CPNE6 (copine 6)
- B9D2 (B9 domain containing 2)
- PPP1R15A (protein phosphatase 1 regulatory subunit 15A)
- CPOX (coproporphyrinogen oxidase)
- GCG (glucagon)
- SGCB (sarcoglycan beta)
- FOS (Fos proto-oncogene, AP-1 transcription factor subunit)
- FAM163A (family with sequence similarity 163 member A)
- OXSM (3-oxoacyl-ACP synthase, mitochondrial)
- EMP1 (epithelial membrane protein 1)
- BHLHE40 (basic helix-loop-helix family member e40)
- CTNNA1 (catenin alpha 1)
- ALX3 (ALX homeobox 3)
- NREP (neuronal regeneration related protein)
- BICD2 (BICD cargo adaptor 2)
- PTPN1 (protein tyrosine phosphatase non-receptor type 1)
- EGR1 (early growth response 1)
- CEP164 (centrosomal protein 164)
- ARHGAP15 (Rho GTPase activating protein 15)
